CPC013 PC3 6H-s1130-10.0
Homo sapiens, Enrichr library LINCS L1000 Chem Pert

Set type: genes differentially expressed after treatment with a drug or compound
Resource: https://clue.io/

Up-regulated or higher (73):
ABHD2, ACTL7A, ADAMTS7, ADH5, ADRA2A, AMDHD2, APOA1, APOE, ARID5B, ARIH1, ATP11A, ATP1A1, ATP2B3, ATP5F1D, ATP6V1E1, BAP1, BMP10, C11orf71, CACNG4, CACNG5, CALU, CARMIL1, CAV2, CCDC59, CCHCR1,
CCR9, CEP72, CLDN7, COPZ1, CORIN, CYP51A1, DCAF11, DMWD, DNAI2, EPOR, ERG, ESR1, EZH2, FAIM, FBXL12, FOXC2, GPR107, GPR22, GTF2E2, HADHA, HEMK1, HNF4G, HOMER2, HSPA1L, IDH3A,
JPT2, KCND3, LAP3, LOXL2, LRPAP1, MARS1, MTERF3, NOX4, NOX5, P4HTM, PAX8, PHKB, PRCP, PTPRF, RENBP, SIRT3, SLC14A2, SMYD3, TM4SF1, TMEM106C, TSKU, UBQLN2, WASHC3

Down-regulated or lower (30):
- COL8A1 (collagen type VIII alpha 1 chain)
- CRY2 (cryptochrome circadian regulator 2)
- DDX19A (DEAD-box helicase 19A)
- DHRS2 (dehydrogenase/reductase 2)
- ERC2 (ELKS/RAB6-interacting/CAST family member 2)
- HSPH1 (heat shock protein family H (Hsp110) member 1)
- IGHM (immunoglobulin heavy constant mu)
- LYRM1 (LYR motif containing 1)
- MAPKAPK2 (MAPK activated protein kinase 2)
- MELK (maternal embryonic leucine zipper kinase)
- PLOD2 (procollagen-lysine,2-oxoglutarate 5-dioxygenase 2)
- PLXDC1 (plexin domain containing 1)
- PLXNA1 (plexin A1)
- PLXNB1 (plexin B1)
- PODXL (podocalyxin like)
- POLR3F (RNA polymerase III subunit F)
- RNASEH2A (ribonuclease H2 subunit A)
- RUVBL1 (RuvB like AAA ATPase 1)
- SERPINB3 (serpin family B member 3)
- SIKE1 (suppressor of IKBKE 1)
- SLC22A5 (solute carrier family 22 member 5)
- SLC38A6 (solute carrier family 38 member 6)
- SNAPC3 (small nuclear RNA activating complex polypeptide 3)
- SPINK2 (serine peptidase inhibitor Kazal type 2)
- SQLE (squalene epoxidase)
- SQSTM1 (sequestosome 1)
- SRC (SRC proto-oncogene, non-receptor tyrosine kinase)
- SRGN (serglycin)
- SSTR3 (somatostatin receptor 3)
- ZNF586 (zinc finger protein 586)
